Gene list: CPC020 VCAP 24H-bendroflumethiazide-10.0
Species: Homo sapiens
Database: Enrichr library LINCS L1000 Chem Pert
Set type: genes differentially expressed after treatment with a drug or compound
Resource: https://clue.io/

Up-regulated or higher (72):
- ADAMTS7 (ADAM metallopeptidase with thrombospondin type 1 motif 7)
- CFH (complement factor H)
- PIGB (phosphatidylinositol glycan anchor biosynthesis class B)
- FN1 (fibronectin 1)
- CLCN7 (Cl-/H+ antiporter 7)
- NOTCH1 (notch receptor 1)
- CYP2A7 (cytochrome P450 family 2 subfamily A member 7)
- CTDSP2 (CTD small phosphatase 2)
- EEF1G (eukaryotic translation elongation factor 1 gamma)
- ESRRB (estrogen related receptor beta)
- DPM2 (dolichyl-phosphate mannosyltransferase subunit 2, regulatory)
- C6orf47 (chromosome 6 open reading frame 47)
- NIPSNAP1 (nipsnap homolog 1)
- EPAS1 (endothelial PAS domain protein 1)
- ATP2B1 (ATPase plasma membrane Ca2+ transporting 1)
- ATF7IP (activating transcription factor 7 interacting protein)
- ASGR1 (asialoglycoprotein receptor 1)
- CDKL1 (cyclin dependent kinase like 1)
- ZSCAN2 (zinc finger and SCAN domain containing 2)
- EIF1AX (eukaryotic translation initiation factor 1A X-linked)
- CCDC144A (coiled-coil domain containing 144A)
- ATRX (ATRX chromatin remodeler)
- ADH5 (alcohol dehydrogenase 5 (class III), chi polypeptide)
- FBXO11 (F-box protein 11)
- TUBB6 (tubulin beta 6 class V)
- IFNA2 (interferon alpha 2)
- FSCN1 (fascin actin-bundling protein 1)
- GYPA (glycophorin A (MNS blood group))
- ARID5B (AT-rich interaction domain 5B)
- DNAJC9 (DnaJ heat shock protein family (Hsp40) member C9)
- EPB41L2 (erythrocyte membrane protein band 4.1 like 2)
- PLS1 (plastin 1)
- EFCAB11 (EF-hand calcium binding domain 11)
- UBE2J1 (ubiquitin conjugating enzyme E2 J1)
- DCTN5 (dynactin subunit 5)
- CD74 (CD74 molecule)
- NPRL3 (NPR3 like, GATOR1 complex subunit)
- AAGAB (alpha and gamma adaptin binding protein)
- BAX (BCL2 associated X, apoptosis regulator)
- DNMT3L (DNA methyltransferase 3 like)
- ZSCAN18 (zinc finger and SCAN domain containing 18)
- DYNLL1 (dynein light chain LC8-type 1)
- NCK2 (NCK adaptor protein 2)
- DR1 (down-regulator of transcription 1)
- CHEK2 (checkpoint kinase 2)
- TRAPPC6A (trafficking protein particle complex subunit 6A)
- ANKRA2 (ankyrin repeat family A member 2)
- REX1BD (required for excision 1-B domain containing)
- ACSBG1 (acyl-CoA synthetase bubblegum family member 1)
- BUB1 (BUB1 mitotic checkpoint serine/threonine kinase)
- RBPMS (RNA binding protein, mRNA processing factor)
- SEC61A2 (SEC61 translocon subunit alpha 2)
- CDH2 (cadherin 2)
- ACTL7B (actin like 7B)
- DOCK6 (dedicator of cytokinesis 6)
- ME2 (malic enzyme 2)
- FAM184A (family with sequence similarity 184 member A)
- CEBPD (CCAAT enhancer binding protein delta)
- GPR161 (G protein-coupled receptor 161)
- SOS2 (SOS Ras/Rho guanine nucleotide exchange factor 2)
- BAIAP2 (BAR/IMD domain containing adaptor protein 2)
- ANP32A (acidic nuclear phosphoprotein 32 family member A)
- MNAT1 (MNAT1 component of CDK activating kinase)
- PSMD9 (proteasome 26S subunit, non-ATPase 9)
- HADH (hydroxyacyl-CoA dehydrogenase)
- ADCYAP1 (adenylate cyclase activating polypeptide 1)
- CD84 (CD84 molecule)
- BCAT1 (branched chain amino acid transaminase 1)
- ZNF451 (zinc finger protein 451)
- CHEK1 (checkpoint kinase 1)
- CCL18 (C-C motif chemokine ligand 18)
- CALM1 (calmodulin 1)

Down-regulated or lower (130):
ABHD2, ACTB, ACTR5, ADGRA2, ADGRE3, ADSS2, AEBP1, AKT1, AMH, ANKRD12, ANKRD27, AP1S1, APAF1, APPBP2, ARAP3, ARFGEF2, ARHGAP26, ARL1, ARMC8, ARSD, ASTN1, BCL6, BEX4, BTF3P11, BTN3A1,
CD3E, CD47, CDC16, CDC42EP3, CDKL5, CDKN2D, CES3, CHIC2, CIAO3, CLK4, COA1, COL2A1, COL4A6, COL5A1, COMMD8, COX5B, CYP1A2, DBN1, DCAKD, DEGS1, DTNA, DUSP3, EED, EID1, FGA,
FGF18, FOLH1, FRAT2, FUBP1, GABRG2, GAS6, GAS7, GATA1, GK, GMPR2, GNB3, GPX7, GRID2, GRK3, GTPBP4, GUCY1A2, H2AC4, H2AC6, H2AC8, H2BC5, HAVCR1, HGF, HNRNPC, HPCA, HSPG2,
HTR2C, HTR3A, IKBKE, IL1B, IL27RA, INPP5B, ITGBL1, JMJD7, KAT8, KCNA2, KIF14, KRT10, LAGE3, LILRB3, MYL9, NALF2, NENF, NPEPL1, NR4A2, OGFOD1, OXCT1, PAFAH1B3, PHC1, PKLR, PLEKHH3,
PRDM2, PRPF18, PRR5, PSME2, PSMG1, PTPRC, REEP4, REEP5, RPA1, RPL18, RREB1, SERPINB13, SMNDC1, SNHG20, SOX11, SPTAN1, SRC, STAT5B, TAF6, TAFAZZIN, TDRD3, TEAD3, TGFBR2, TIMM17B, TRAPPC13,
WASF3, WNT7A, WSB2, ZC2HC1C, ZNF821
